Gene set: LJP005 PC3 24H-CP466722-10
Species: Homo sapiens
Database: Enrichr library LINCS L1000 Chem Pert
Set type: genes differentially expressed after treatment with a drug or compound
Resource: https://clue.io/

Up-regulated or higher (62):
- AARS1 (alanyl-tRNA synthetase 1)
- ALDH2 (aldehyde dehydrogenase 2 family member)
- ASNS (asparagine synthetase (glutamine-hydrolyzing))
- ASS1 (argininosuccinate synthase 1)
- ATF4 (activating transcription factor 4)
- CDKN2A (cyclin dependent kinase inhibitor 2A)
- CEBPB (CCAAT enhancer binding protein beta)
- CHAC1 (ChaC glutathione specific gamma-glutamylcyclotransferase 1)
- CLDN10 (claudin 10)
- CTH (cystathionine gamma-lyase)
- DDIT3 (DNA damage inducible transcript 3)
- DDIT4 (DNA damage inducible transcript 4)
- DEPP1 (DEPP autophagy regulator 1)
- DNASE2 (deoxyribonuclease 2, lysosomal)
- DVL3 (dishevelled segment polarity protein 3)
- E2F2 (E2F transcription factor 2)
- EIF5A (eukaryotic translation initiation factor 5A)
- EPAS1 (endothelial PAS domain protein 1)
- FKBP11 (FKBP prolyl isomerase 11)
- FNTA (farnesyltransferase, CAAX box, subunit alpha)
- GABARAPL1 (GABA type A receptor associated protein like 1)
- GADD45B (growth arrest and DNA damage inducible beta)
- GAS6 (growth arrest specific 6)
- GPX1 (glutathione peroxidase 1)
- GPX4 (glutathione peroxidase 4)
- GSTZ1 (glutathione S-transferase zeta 1)
- HGSNAT (heparan-alpha-glucosaminide N-acetyltransferase)
- HOXA5 (homeobox A5)
- HOXD1 (homeobox D1)
- IKBKB (inhibitor of nuclear factor kappa B kinase subunit beta)
- IL1R1 (interleukin 1 receptor type 1)
- IRS2 (insulin receptor substrate 2)
- LOC100272216
- MAFF (MAF bZIP transcription factor F)
- MDK (midkine)
- MEIS1 (Meis homeobox 1)
- MMD (monocyte to macrophage differentiation associated)
- MSLN (mesothelin)
- NTS (neurotensin)
- P4HTM (prolyl 4-hydroxylase, transmembrane)
- PCK2 (phosphoenolpyruvate carboxykinase 2, mitochondrial)
- PHGDH (phosphoglycerate dehydrogenase)
- PRKAR2B (protein kinase cAMP-dependent type II regulatory subunit beta)
- PSAP (prosaposin)
- PSAT1 (phosphoserine aminotransferase 1)
- PYCR1 (pyrroline-5-carboxylate reductase 1)
- SAT1 (spermidine/spermine N1-acetyltransferase 1)
- SELENOP (selenoprotein P)
- SLC16A5 (solute carrier family 16 member 5)
- SLC25A6 (solute carrier family 25 member 6)
- SLC3A2 (solute carrier family 3 member 2)
- SLC7A11 (solute carrier family 7 member 11)
- SLC7A5 (solute carrier family 7 member 5)
- SNAP25 (synaptosome associated protein 25)
- SNHG32 (small nucleolar RNA host gene 32)
- STAT3 (signal transducer and activator of transcription 3)
- STC2 (stanniocalcin 2)
- TGIF1 (TGFB induced factor homeobox 1)
- TRIB3 (tribbles pseudokinase 3)
- TXNIP (thioredoxin interacting protein)
- YARS1 (tyrosyl-tRNA synthetase 1)
- ZNF589 (zinc finger protein 589)

Down-regulated or lower (59):
TMSB15A, PAN2, CXCL14, SDC2, LEF1, CD24, SNX10, NFATC3, KIF20A, MMP12, PLCB4, GLIPR1, KRT6B, S100A9, CCN1, IARS2, TMEM158, SCD, PRAME, CAV1, PLA2G2A, SLC39A8, MATN2, FGF13, OPN3,
BNIP3, NEBL, PCDH9, GSTM3, NR2F2, CLIC3, HOPX, ME1, CA12, IKZF1, TBC1D1, NDRG1, RRAS2, IGHM, CAV2, MLLT11, S100A8, ITM2A, INSIG1, SCGB1D2, EPB41L2, TOX3, TPMT, LAMB1, FASN,
PLOD2, RPS11, FAM162A, PGK1, PBK, S100A10, JADE2, PEG10, ACSL1
